Set: MCF7 AG-14361 10NM 24H
Species: Homo sapiens
Database: Enrichr library Sciplex Drug Perturbation Signatures 2025
Set type: genes differentially expressed after treatment with a drug or compound
Resource: https://jaspar.elixir.no/

Up-regulated or higher (498):
USP34, DDAH1, DHX32, FUT8, HACD1, TPM3, PLEKHA6, SETD2, LATS2, GREB1, NCKAP5, WDR20, CLSTN1, ABL2, RALA, MED13, SLC29A2, TOB1, COG5, NECTIN2, YARS1, MAPK1, SFXN2, LRRC41, IMMP2L,
GREB1L, CEMIP2, ATG7, CEP120, BIRC6, CNOT4, ANKRD28, FHIP1A, SIK3, MAST4, NIPAL2, PHLPP1, MAP7D1, FREM2, KCTD13, NCKAP1, SLC3A2, NFATC2, NRAS, TJP1, AATF, VMP1, RNF149, BMPR2, NPAS3,
HERC4, SLC25A25, ULK4, SLC26A2, KIF16B, AMZ1, ANKS1B, CACNA1D, PIP5K1A, NPEPPS, RPS6KB1, RERE, LCOR, PGR, PPP1R12A, ZCCHC8, CMIP, HELZ, MYO9A, CPLANE1, PIK3C2A, WDR44, TNRC18, H2AZ2, ELOF1,
TLE5, RABEP1, POLR2A, SEPTIN7, RRM2B, LITAF, CCT4, DAPK3, ZFYVE16, DRAM1, SLC1A5, PSMD1, HAUS1, TMEM117, SMU1, WDR45B, ZFC3H1, EXT1, WWTR1, PAN3, EEA1, CCDC170, ELAPOR1, ZCCHC7, TTC17,
CDC123, RBMX, JUP, RNF216, FUS, UBE3D, KDM4C, PPP2R2A, VPS13B, HEATR6, UGDH, CD58, SPNS1, SOS2, PREPL, MBOAT7, SLC39A6, KRIT1, PPP3CA, WIPF1, PHACTR2, KCMF1, NDUFAF6, FHL2, LRBA,
SH3BP5, SCARB1, ESR1, MDM2, DCAF6, MMP16, TANC2, KIAA1217, TESK2, CELF1, STX12, UBE2R2, CERS6, VCL, ELP2, NOL10, HDLBP, RMND1, SPIDR, ATRN, PATJ, HDGFL3, FOXN3, SARS2, SLC25A15,
ANXA3, SLC38A9, PLEC, MAP4K5, DHX29, MREG, ATP2A2, ZNRF1, ADNP, FAM174B, DEPTOR, RBM47, PCED1B, FOSL1, KNTC1, MYO9B, RUNX1, DIP2B, ARID2, CTNND2, BARD1, SYAP1, TUFT1, STAU1, BRIP1,
TPM1, ATP2B4, SPINT1, EIF2AK4, UBE2H, PTPN14, MSI2, ZZZ3, TPM4, PPP1R12B, UBE3A, MAPK14, RHPN2, TMEM64, PFKFB3, ANKS1A, WASF2, UBE4B, PRKRIP1, PISD, NBPF15, KDM5B, SYNPO2, MB21D2, SERINC5,
PLCB1, SPRED2, MBNL1, SQLE, RC3H2, EIF4A3, RASAL2, ACAP2, PPIB, YWHAZ, CHPF, ZNRF3, PARD6B, FANCA, TIMP3, PMPCA, GFPT1, ABHD2, CPEB2, NUP153, RBBP7, ERC1, GDI2, TAOK1, PRMT9,
GNPTAB, CD151, ATP5MC2, CABLES1, RAD21, EEIG2, TENM3, AHCYL2, MAP4K3, EVL, MAP2K3, PALLD, DNM1L, TBC1D5, PTPN12, SLC25A16, SGMS1, ANK3, TAC4, HIPK2, SRGAP1, MIDEAS, CBFA2T2, FXYD3, AAK1,
UBE2G1, SYTL2, IFT122, ATXN7, EZR, VAC14, KIDINS220, SBF2, NMD3, GSK3B, MYO5C, PTPN9, RABGAP1L, USP32, NRCAM, RPL37, PUM1, GPD2, PRICKLE2, STAT1, LMAN2, PPM1D, RHOBTB3, FRYL, FBXW7,
PUM3, OLA1, CLIC4, MTOR, SEMA3C, DSTN, FRMD3, FZR1, GSR, DSPP, LMBR1, SH3D19, ENOX2, UBR4, ADIPOR2, IGFBP4, CADM1, TADA3, CTNNA1, MECOM, SSH2, PPP3CB, SZRD1, SEL1L, DOCK6,
KLF6, TIMELESS, PAWR, SLC25A43, HM13, DCDC2, APPBP2, UBE3C, BDP1, RNGTT, PLXDC2, DNAJB14, NT5DC3, HIP1, IP6K1, MIPEP, FBP1, NRDC, NECAB1, TXNDC12, FOXJ3, HNRNPR, B4GALT1, INPP4B, RPL7L1,
CTNND1, RAD9A, GGA3, NFATC3, SLC25A24, TTLL10, GATA3, WHRN, SGCG, JAK2, PACS1, SDC4, DCAF4, DLG5, IST1, LSM4, PDCD4, ZFPM1, SATB2, RBL2, SETDB1, RSRC1, PSPC1, MALRD1, TBC1D9,
IFT88, TSPAN12, QRICH1, BTBD7, ACTR2, GAN, FLNB, ENTREP1, POGZ, MTREX, NEK7, CDK17, NPC1, PDS5A, MARF1, NRG3, FARS2, NR4A1, BTF3L4, RNPEP, TRIO, PTPRA, FAM120AOS, ERP44, NUBPL,
BAZ1A, LARGE1, MPP2, DNAJC9, BCLAF1, KANSL1, MLLT10, ARL3, MGAT5, PLXNA4, SP3, MYH9, FERMT2, APBB2, FKBP15, MAPKAPK2, ICA1, SCD, HIVEP1, TRIM37, ERMP1, THSD4, TMEM183A, ITPKC, VKORC1L1,
RAP2C, MARCHF6, SLC24A3, BCL2, ARSD, SNX14, FAF2, LARP4B, TOR1AIP1, ARHGAP32, DCAF5, AHCTF1, TACC1, CDYL2, RIPK2, HNRNPF, FOXN2, DCAF11, CLDN3, CHST12, NECTIN1, DTNA, LLGL2, ATP1B3, YME1L1,
DHCR24, SENP5, ROCK2, WDR33, RMND5B, PDCD6IP, RNASE12, CTNNB1, GMDS, TCFL5, MED4, TPD52L1, FARP1, ATP1B1, PRPF3, DIAPH3, ARMC9, MSH3, HIF1A, AHNAK, USP8, VPS29, TTC6, GUSB, EGR1,
DHTKD1, MBTPS1, SMYD3, DUSP16, TKT, RAD54L2, ODR4, WWP1, RHEB, HYOU1, BASP1, EEIG1, MYO16, MTDH, BZW2, LDLR, QTMAN, ZSWIM6, LONRF2, GPRC5A, WDR59, ZC3H13, PHC3, KYNU, PDLIM5,
KTN1, SLC16A6, BRWD1, ITGB5, EMP2, RBM6, CLDN4, ZFYVE1, CAMKMT, CENPP, STARD13, ABAT, GALNT6, CSNK2A2, ZNF141, CDC42SE2, ZNF331, PTK2, MAVS, CDCA4, SINHCAF, ZNF217, FBXO33

Down-regulated or lower (499):
TRIM28, HNRNPA1, GSPT1, BMP7, ATXN1, SYT1, ZMYND11, H3-3B, ADGRG6, NHP2, SDK1, BRCA1, NLK, EFL1, TJP2, DNMT1, SEPHS1, EIF3A, SHROOM3, NUFIP2, ACTG1, GAREM1, RDX, GAPDH, ATIC,
RPS13, PIK3R1, ECT2, STRBP, NEDD4L, GOLGA2, TRIM25, RPTOR, CACNG4, TEAD1, VPS51, IWS1, VPS72, SLC39A11, DST, APOLD1, CLINT1, NIPBL, MARCKSL1, NEBL, RPS15, AFF1, ZNF512B, EXOC7, USP15,
TMEM120B, HELLS, UTRN, HSPB1, TMTC2, RNF103-CHMP3, HMCN1, EIF4G3, VDAC2, PPP2R2D, RPS14, RGS3, AKAP13, THOC2, VAPA, ACTN1, COMMD10, ABCC1, ADI1, PSMD7, HSPH1, CUX1, SPAG9, DENND1A, SERPINA3,
RSRC2, RPS2, HNRNPA2B1, NCAPD2, GMPS, ATXN7L1, RPL6, FIS1, ZKSCAN1, HEATR1, MLEC, NOTCH3, SCAPER, DNAJC22, COX5A, FCHSD2, ATP11C, ARL15, DICER1, CAP1, PTEN, FCHO2, DSTYK, NT5C2, RPS3,
GRIK5, REL, MYBL2, ASCC3, OST4, TTC3, JARID2, CALR, NUP98, NVL, CDYL, PRR11, OGDH, DHX9, GNB2, ANKRD11, HS3ST3A1, TPT1, NR2F2, CHD9, GSE1, SYPL1, PDS5B, COL4A5, PPP2R5C,
LCLAT1, RPS25, SUMO2, ORAI2, MRPL13, TPST1, DNM1, FGF13, CYP1B1, GPHRA, NFKB1, DSCAM, TGFB1, RPL39, HIPK1, SH3BGRL, SRPRB, BTRC, TNPO3, TCF7L2, RAPGEF1, PABPC1, TOPBP1, EP300, HNRNPC,
RCOR1, KCNK6, TET2, KPNB1, AMMECR1, FBXW8, AKR7A2, NR2F6, VSIG10, PSME3IP1, ERC2, IGF1R, NUCKS1, KHDRBS1, PRKAR2A, SERF2, RTN3, MIS18BP1, MYO1B, BAZ1B, TMBIM6, LPCAT1, RPL30, PBX3, ARHGAP26,
CLTC, RPS5, LOC112694756, DCAF7, BPTF, MUC16, GPATCH8, CREBBP, RPS16, AGAP1, CLSTN2, CTSD, MRTFA, PRRC2B, EPN2, PPM1E, RPRD1A, MON2, WWOX, PCDH7, ARHGAP11B, MED13L, GNAQ, DHDDS, NCOA3,
SPTLC2, ASPM, RPL7A, RAB7A, EPS8, MAP3K9, CCT3, KMT2C, ISG15, NSD1, RPL4, PRRT3, PRDM2, BRD4, STAU2, REPS1, RASGRP1, SLC38A1, TAMM41, ZSWIM7, VPS35L, POLR2L, ROBO1, ANO10, CCND1,
RPL36, MISP, PPM1G, RPS18, NFIB, FMN1, AMBRA1, LUZP1, PFKL, GALNT15, SMARCC2, CBFA2T3, PTPRS, NF2, SBNO1, PHF12, RPL8, COL5A1, FLNA, ATRX, PHIP, MTPN, LGALS3BP, PSMD6, RPS17,
TNFRSF21, IFI27, GSTM3, CKAP5, APRT, PRKCSH, GPS1, STOX2, SHANK2, PPIP5K2, IGF2R, RPL7, HAGH, RALGPS2, PFN1, SETBP1, UVRAG, CDK6, SLC27A3, CAPZA1, SEPTIN9, ARHGAP35, RPL12, ANXA7, NDUFV3,
MAP7, MDM4, LNX1, FKBP4, LRRC58, NRIP1, IFNAR1, PPP2R5E, RORA, NCOR2, ATAD2, G3BP1, ZFAND3, THOC7, NOS1AP, PKN2, TOM1L1, FAM20B, EIF1, EEF2, PPP1CA, SIPA1L3, CYRIB, GPSM2, SETD5,
IRS1, TXNDC11, COX8A, TASOR, ARSG, ATP5F1E, CSDE1, CSNK1A1, TAPBP, CD164, HSP90AA1, CRYBG1, PTMS, SON, CD81, BCAS4, TMSB10, AGTPBP1, RPL27A, PPP4R3A, ENO1, RPS24, TBCD, TBL1XR1, ARFIP1,
VGLL4, TMOD3, RHOA, SSR2, CNKSR3, DPY19L4, KDM5A, RPL28, STXBP4, CACNA1C, TPRA1, CUL5, GTF2I, SMC4, CHD7, HDHD3, KLHDC10, VPS54, EIF6, TMSB4X, PCNX1, FNDC3B, ARTN, SCARB2, EIF4B,
NAP1L1, EIF4G1, RYK, EIF3G, GNA14, TMED10, PFKP, ARID1B, MLLT3, RPS29, KRT19, NPDC1, TUBB, DYNC1H1, RPS9, ABL1, CENPF, ATL3, CMSS1, PDXK, SCAMP1, COPE, EMCN, PHKB, DNM2,
PKM, PDIA6, ZSWIM5, POTEF, TOP2A, SFTPA2, AIG1, DLGAP3, TCF25, VDAC1, TMEM245, CALM2, CALM1, RPL34, RPS21, GFRA1, EXOC4, FBXO11, IGFBP5, SIDT1, AQR, HCFC1, SCAMP3, SPG7, HSP90AB1,
DDX56, GNPDA1, SF3B1, ARHGDIA, RPS27, UACA, GRHL2, H4C3, MAZ, TNPO2, LRCH3, TUBD1, COX6B1, YWHAB, EEF1A1, TFF1, RPL14, ITGB4, TBCA, AK1, RACK1, RPL29, CBX5, RPL13A, DNAJC1,
YWHAQ, SULF1, RTF2, MKI67, GTF3C1, LRIF1, KIF18A, TM7SF2, CCDC14, MAP3K20, PA2G4, RPL5, MRPS34, NRBP1, NAA25, RPS11, MAP3K5, GOLGB1, CUTA, LONP2, CYB5B, KIF4A, SPTAN1, AGO2, MRPS11,
SCAI, LDLRAD3, RPS8, COL18A1, RPL37A, GPATCH2L, BIRC5, NSMCE2, TGFB2, WDHD1, LARP1, ADGRV1, EIF3I, RAD51B, ESRP1, ASAP2, ELK4, KPNA2, SIL1, CDK16, LPP, UBB, ATP9A, EEF1A2, ADCY1,
CHEK2, GNGT1, TCEAL4, SLTM, RSF1, SNRPB, ERG28, DOCK1, RPS6, LRPPRC, SETX, SMIM44, CHML, PIEZO1, RRM2, HNRNPAB, TUG1, TEX10, CANX, RANBP17, FOXO1, SRRM2, ZFP36L2, ALCAM
